Organism: Homo sapiens
Source: Enrichr library LINCS L1000 Chem Pert
Set type: genes differentially expressed after treatment with a drug or compound
Resource: https://clue.io/

Up-regulated or higher (141):
- AASS (aminoadipate-semialdehyde synthase)
- ABCA5 (ATP binding cassette subfamily A member 5)
- ABCF2 (ATP binding cassette subfamily F member 2)
- ACAA2 (acetyl-CoA acyltransferase 2)
- ACO2 (aconitase 2)
- ACTB (actin beta)
- ADAMTS7 (ADAM metallopeptidase with thrombospondin type 1 motif 7)
- ADCY9 (adenylate cyclase 9)
- ADCYAP1 (adenylate cyclase activating polypeptide 1)
- ADRA1A (adrenoceptor alpha 1A)
- AGO2 (argonaute RISC catalytic component 2)
- AKAP13 (A-kinase anchoring protein 13)
- ALDH7A1 (aldehyde dehydrogenase 7 family member A1)
- ALDOC (aldolase, fructose-bisphosphate C)
- AMACR (alpha-methylacyl-CoA racemase)
- ANGPTL2 (angiopoietin like 2)
- ANP32A (acidic nuclear phosphoprotein 32 family member A)
- AOX1 (aldehyde oxidase 1)
- APBA1 (amyloid beta precursor protein binding family A member 1)
- APEH (acylaminoacyl-peptide hydrolase)
- APMAP (adipocyte plasma membrane associated protein)
- ARHGAP25 (Rho GTPase activating protein 25)
- ARHGAP33 (Rho GTPase activating protein 33)
- ARHGEF17 (Rho guanine nucleotide exchange factor 17)
- ARID4B (AT-rich interaction domain 4B)
- ARL4A (ARF like GTPase 4A)
- ATG12 (autophagy related 12)
- ATG9A (autophagy related 9A)
- ATP2B1 (ATPase plasma membrane Ca2+ transporting 1)
- ATP2B2 (ATPase plasma membrane Ca2+ transporting 2)
- ATP6V0E1 (ATPase H+ transporting V0 subunit e1)
- B9D2 (B9 domain containing 2)
- BAG4 (BAG cochaperone 4)
- BET1 (Bet1 golgi vesicular membrane trafficking protein)
- BHLHE40 (basic helix-loop-helix family member e40)
- BTN3A2 (butyrophilin subfamily 3 member A2)
- BTN3A3 (butyrophilin subfamily 3 member A3)
- C1orf35 (chromosome 1 open reading frame 35)
- C1orf54 (chromosome 1 open reading frame 54)
- CACNA2D2 (calcium voltage-gated channel auxiliary subunit alpha2delta 2)
- CALU (calumenin)
- CASP6 (caspase 6)
- CCDC177 (coiled-coil domain containing 177)
- CCDC6 (coiled-coil domain containing 6)
- CCND2 (cyclin D2)
- CD3G (CD3 gamma subunit of T-cell receptor complex)
- CFH (complement factor H)
- CLEC7A (C-type lectin domain containing 7A)
- CNMD (chondromodulin)
- COLEC12 (collectin subfamily member 12)
- COLQ (collagen like tail subunit of asymmetric acetylcholinesterase)
- COPZ1 (coat protein complex I subunit zeta 1)
- CPLX2 (complexin 2)
- CPN2 (carboxypeptidase N subunit 2)
- CPSF6 (cleavage and polyadenylation specific factor 6)
- CREB3L1 (cAMP responsive element binding protein 3 like 1)
- CXCR5 (C-X-C motif chemokine receptor 5)
- CYP2C18 (cytochrome P450 family 2 subfamily C member 18)
- CYP2C9 (cytochrome P450 family 2 subfamily C member 9)
- CYP3A43 (cytochrome P450 family 3 subfamily A member 43)
- CYP4A11 (cytochrome P450 family 4 subfamily A member 11)
- DDB2 (damage specific DNA binding protein 2)
- DGCR6L (DiGeorge syndrome critical region gene 6 like)
- DNAJC24 (DnaJ heat shock protein family (Hsp40) member C24)
- DUSP22 (dual specificity phosphatase 22)
- EIF5A (eukaryotic translation initiation factor 5A)
- ERAP1 (endoplasmic reticulum aminopeptidase 1)
- ERBIN (erbb2 interacting protein)
- ERG28 (ergosterol biosynthesis 28 homolog)
- FAM163A (family with sequence similarity 163 member A)
- FBLN1 (fibulin 1)
- FBXO9 (F-box protein 9)
- FDFT1 (farnesyl-diphosphate farnesyltransferase 1)
- FGF6 (fibroblast growth factor 6)
- FN1 (fibronectin 1)
- FOXC2 (forkhead box C2)
- FOXG1 (forkhead box G1)
- FOXL1 (forkhead box L1)
- GGCX (gamma-glutamyl carboxylase)
- GNL3L (G protein nucleolar 3 like)
- GOLGA2 (golgin A2)
- GOSR1 (golgi SNAP receptor complex member 1)
- GRIK2 (glutamate ionotropic receptor kainate type subunit 2)
- GRIK5 (glutamate ionotropic receptor kainate type subunit 5)
- GULP1 (GULP PTB domain containing engulfment adaptor 1)
- H2AC14 (H2A clustered histone 14)
- H2BC8 (H2B clustered histone 8)
- HBB (hemoglobin subunit beta)
- HCG4B (HLA complex group 4B)
- HDGFL3 (HDGF like 3)
- HEMK1 (HemK methyltransferase 1, mitochondrial release factors N(5)-glutamine)
- HFE (homeostatic iron regulator)
- HIP1R (huntingtin interacting protein 1 related)
- HLA-DRA (major histocompatibility complex, class II, DR alpha)
- IL16 (interleukin 16)
- INHBE (inhibin subunit beta E)
- ITIH4 (inter-alpha-trypsin inhibitor heavy chain 4)
- KAT8 (lysine acetyltransferase 8)
- KBTBD2 (kelch repeat and BTB domain containing 2)
- KLHL26 (kelch like family member 26)
- L1CAM (L1 cell adhesion molecule)
- LGI1 (leucine rich glioma inactivated 1)
- LMO4 (LIM domain only 4)
- LOXL1 (lysyl oxidase like 1)
- LSM14A (LSM14A mRNA processing body assembly factor)
- MAP4K4 (mitogen-activated protein kinase kinase kinase kinase 4)
- NOSIP (nitric oxide synthase interacting protein)
- NR1H2 (nuclear receptor subfamily 1 group H member 2)
- NUP153 (nucleoporin 153)
- PDE4DIP (phosphodiesterase 4D interacting protein)
- PLPBP (pyridoxal phosphate binding protein)
- PLSCR3 (phospholipid scramblase 3)
- PNP (purine nucleoside phosphorylase)
- PPFIBP2 (PPFIB scaffold protein 2)
- PPIA (peptidylprolyl isomerase A)
- PPP1R17 (protein phosphatase 1 regulatory subunit 17)
- PROS1 (protein S)
- PRPF18 (pre-mRNA processing factor 18)
- PTCD1 (pentatricopeptide repeat domain 1)
- PTK2B (protein tyrosine kinase 2 beta)
- PWP1 (PWP1 homolog, endonuclein)
- QKI (QKI, KH domain containing RNA binding)
- RAD50 (RAD50 double strand break repair protein)
- SH3BP5 (SH3 domain binding protein 5)
- SNHG20 (small nucleolar RNA host gene 20)
- SORBS3 (sorbin and SH3 domain containing 3)
- SPAG7 (sperm associated antigen 7)
- TAF1A (TATA-box binding protein associated factor, RNA polymerase I subunit A)
- TBC1D31 (TBC1 domain family member 31)
- TMCO1 (transmembrane and coiled-coil domains 1)
- TMEM230 (transmembrane protein 230)
- TRIM13 (tripartite motif containing 13)
- UBQLN2 (ubiquilin 2)
- VPS26C (VPS26 endosomal protein sorting factor C)
- WASHC4 (WASH complex subunit 4)
- ZNF83 (zinc finger protein 83)
- ZNF93 (zinc finger protein 93)
- ZNHIT1 (zinc finger HIT-type containing 1)
- ZNRF4 (zinc and ring finger 4)
- ZP2 (zona pellucida glycoprotein 2)
- ZRSR2 (zinc finger CCCH-type, RNA binding motif and serine/arginine rich 2)

Down-regulated or lower (121):
AAGAB, ACTG1, ADAM20, ADAM5, ADGRE3, ALAD, ALDH6A1, ANKRD46, ANKS1A, AP3S2, ARHGAP28, ARL1, ASRGL1, ATF7IP, ATP5PO, ATP6V1D, B9D1, BCL6, BDH1, BID, BMAL1, BTG4, BZW1, CA12, CACNA2D1,
CACYBP, CALR, CALY, CANT1, CAPN3, CAPN9, CASK, CASP2, CASQ2, CDC16, CDK2, CEP135, CEP85, CFLAR, CHMP6, CHRDL1, CHRNA4, CLCA2, CLEC5A, CLTCL1, COASY, COPB2, COX7C, CPA2, CRB1,
CRYBB1, CXCR2, CYP1A1, DDX5, DHX29, DNAJC9, DNPH1, DPY19L2P2, DUSP4, DYRK1B, EED, EFCAB14, EP400, ERAL1, EVA1B, EXOC2, FIS1, FLAD1, FOLH1, GABRQ, GAS7, GFI1B, GGTLC2, GJB5, GNB5,
GORASP2, GPAA1, GPX1, GPX7, GRIA3, GUCY1A2, GUK1, H3-3B, H4C4, HAUS7, IGFBP3, IKBKE, KIFBP, KNOP1, LAGE3, LBR, LDAH, LRRC15, LRRC41, MACF1, MAPK9, ME2, MELK, MRPL12, MSH6,
NAXD, NET1, NOP14-AS1, NOTCH1, OLFM1, PPP1R13B, PTPRC, RETREG2, RFX5, RRP8, RRS1, SBSPON, SCP2, SHLD2, SNCA, SPP1, ST3GAL5, TEDC2, TENT4A, TMEM268, UBE3B

Set: CPC014 MCF7 24H-BRD-U33728988-10.0
